Organism: Homo sapiens
Source: Enrichr library Sciplex Drug Perturbation Signatures 2025
Set type: genes differentially expressed after treatment with a drug or compound
Resource: https://jaspar.elixir.no/

Up-regulated or higher (500):
AAK1, ABCA3, ABCA8, ABCF1, ACSL4, ACSS2, ACYP2, ADCY7, ADGRB3, ADNP, AFF1, AFG2A, AGAP3, AGFG1, AHI1, AKIRIN1, ALPK1, AMBRA1, ANAPC16, ANGEL1, ANKRD28, ANKS1A, ANO10, AP2S1, AP3M1,
APPBP2, AQR, ARAP3, ARHGAP17, ARIH1, ATAD2B, ATOSA, ATP1A4, ATP6V0A1, AZIN1, B3GALNT2, BAIAP2L1, BCL6, BIRC6, BRIP1, BTBD9, CABIN1, CALN1, CALR, CAP1, CASP8, CATSPER2, CATSPERB, CBR4, CC2D1A,
CCDC82, CCDC88A, CCDC91, CCM2, CCNF, CCT5, CD46, CD63, CD84, CDC23, CDH12, CDK13, CENPE, CENPF, CEP120, CHD4, CHPT1, CHURC1-FNTB, CKAP5, CLCN3, CLEC16A, CLIC1, CLIC4, CLNS1A, CMBL,
CMC4, CNN2, CNST, COMT, CORO1C, COX8A, CREB3L2, CREBBP, CROT, CSDE1, CSTF3, CTCF, CUL5, CUX1, CYCS, DCAF6, DCAF7, DCBLD2, DCTD, DCTN4, DDIT4, DDX10, DENND4C, DENND5B, DGCR2,
DHDDS, DIAPH1, DMTF1, DNAJC1, DNAJC5, DOCK8, DYNC1LI1, DYRK1A, EDEM3, EFR3A, EHBP1, EI24, EIF2B3, EIF2S2, EIF3A, ELF2, ELOVL5, EPS15L1, ERC1, ERP44, EZR, FAM117A, FAM120B, FAM13A, FAM222B,
FBXL8, FBXO11, FBXO42, FBXO46, FDPS, FER, FGF13, FHIT, FKBP11, FNBP1, FOXK1, FOXK2, FTH1, FTL, FTO, FUS, FYB1, FYCO1, GABRG3, GALNT2, GALNT5, GAPDH, GATA2, GBE1, GDI2,
GEN1, GLG1, GNPDA1, GPATCH8, GPC5, GPR107, GPSM2, GRB2, GSR, GTF2IRD1, H2BC15, HDAC2, HDAC8, HERC4, HIVEP1, HLCS, HMGXB4, HS2ST1, HSPA9, HYCC1, IARS1, IER2, IGF2BP3, IGF2R, IGFBP4,
IL10RB, IL23R, ILRUN, IMMP2L, IP6K1, IQGAP1, IQGAP2, IREB2, ITSN2, KAT6A, KAT6B, KCNH2, KCNQ5, KDM7A, KIAA0586, KIAA1328, KIF13A, KIF18A, KIF18B, KIF20B, KIF4A, KIFC1, KLHL18, KRI1, LAMB1,
LAMP2, LARP1, LARS1, LATS1, LDHA, LETMD1, LOC112694756, LRBA, LRP12, LRPPRC, MACO1, MAML2, MAP1B, MAP2K1, MAP4, MAPK1, MAPK8, MAPKAP1, MASTL, MBD5, MBNL1, MBOAT7, MCPH1, MDH2, MDM4,
MDN1, MED15, MFSD12, MGA, MIB1, MKRN1, MLEC, MLLT10, MLXIP, MMAB, MMP12, MON2, MORC2, MRFAP1, MRPS15, MRTFA, MSI2, MTCH2, MTDH, MTHFD1L, MTHFR, MYADM, MYCBP2, MYLIP, MYO18B,
MYO9A, NARS2, NCAPG2, NCKAP1, NCKAP5L, NCOA1, NCOA6, NEDD4L, NETO2, NF1, NFATC2IP, NFIA, NGLY1, NIBAN1, NIBAN2, NIPBL, NMU, NOL8, NOLC1, NOP58, NSD3, NT5C2, NUMB, NUP133, NUP62,
OSBPL9, P2RX1, PACS1, PARP1, PARP4, PCMT1, PCNX4, PDE3B, PEAK1, PHACTR2, PHB2, PHF14, PHF20, PHF21A, PHGDH, PHIP, PIGN, PIK3C2A, PIP4K2A, PIP5K1A, PKM, PLEC, PLEKHA5, PLIN3, PLOD3,
PNKD, POC5, POGZ, POM121C, PPARD, PPFIA3, PPHLN1, PPIB, PPM1E, PPM1F, PPP1R12A, PPP1R12B, PPP1R9B, PPP2R5A, PPP2R5E, PPP4C, PPP6R2, PRDX5, PRKAR1B, PRKCSH, PRKDC, PRKRIP1, PRPF40A, PRPSAP1, PRR11,
PSMD11, PTBP1, PTBP3, PTGES2, PTP4A3, PTPN22, PTPN7, QPRT, R3HDM1, RAB28, RAB3GAP1, RAB8B, RABGAP1L, RALA, RAP1A, RAP1B, RAPGEF1, RBBP6, RBM6, RBMX, RCOR1, RERE, REV3L, RHAG, RHOG,
RIOK1, RLF, RNF11, RNF149, RNF213, RNF24, ROBO2, RORA, RPL10A, RPL13A, RPL26, RPL28, RPL3, RPL31, RPL37A, RPL7L1, RPN1, RPN2, RPS11, RPS24, RPS6KA3, RPS6KC1, RPS9, RRBP1, RRM2B,
RSBN1, RSU1, RTN3, RTN4, SACK1A, SAMSN1, SAPCD2, SAR1A, SBF2, SBNO1, SCFD1, SCG3, SCMH1, SDCCAG8, SDHC, SEC11A, SEC13, SEC16A, SEC31A, SEC62, SECISBP2L, SEL1L3, SEPTIN7, SERP1, SERTAD2,
SESN3, SFTPA2, SH3GL1, SIL1, SIPA1L3, SKA2, SLC25A16, SLC2A13, SLC30A6, SLC31A1, SLC35E1, SLC39A11, SLC7A6, SMC6, SMG6, SND1, SNRPD2, SNU13, SNX14, SNX29, SORT1, SOS1, SPAG9, SPATS2, SPTA1,
SRPK2, SRSF11, SRSF4, ST3GAL2, STAT3, STAT6, STEAP1B, STIL, STIM2, STK24, STK40, STX6, STYXL1, TAX1BP1, TBCK, TBK1, TFG, TFPI, TFR2, THADA, THRAP3, TIMP1, TM2D1, TMEM131, TMEM131L,
TMEM165, TMEM41B, TMEM50B, TNKS, TOP6BL, TOR1AIP1, TP53BP2, TPM3, TPR, TRAPPC9, TRIM27, TRIM56, TRPM3, TRPS1, TSC22D2, TSPAN5, TTF1, TUBD1, TUBGCP3, TXN2, UBAC1, UBE2V2, UBXN2A, UBXN7, UFL1,
UNC13D, USP34, USP54, VEGFA, VMP1, VPS13B, VPS41, VWA8, WSB1, XKR3, XPO1, XRN1, YARS1, YIF1B, ZBTB20, ZBTB35, ZCCHC7, ZER1, ZFAND3, ZFP36L2, ZFPM2, ZFR, ZNF638, ZNF644, ZZZ3

Down-regulated or lower (499):
PDS5A, RPL18A, NFATC2, PPIL2, ARL15, SETD2, TBC1D22A, TENT2, MOB3B, HIP1, STAT5A, FAM171A1, TMEM94, BPTF, ITGB3BP, RPLP1, CHD9, HMGCS1, PSMB3, JMJD1C, HPS1, ADAM17, ATE1, MDK, MDM2,
TEC, NR6A1, PMS1, PRR12, LCORL, RBFOX2, RRAS2, BZW2, EIF4G2, DLG1, NEK1, TAF15, LMBR1, ESPL1, MKLN1, ANK1, PPP2R5C, TFCP2, UBE2N, EEF1D, FBXL13, GTF2I, MAVS, GDA, KRT8,
TTLL10, VOPP1, USP12, DNAJC6, TK1, AGAP6, RABGAP1, CCNI, ASH1L, TAF3, SMURF1, ABCA7, NUP214, METTL15, SPTLC2, HNRNPR, RPS19, ADAM10, DTNBP1, SPIDR, GART, CDKAL1, BAZ1A, TRPC4AP, DKC1,
RBL1, WWP2, PAIP2, RIPOR3, PRELID2, COA1, RPS21, ABCC4, FBXW7, FAM168B, WNK1, PCDH9, EPRS1, HIC2, MRPL13, SENP1, ZNF274, PFN1, GNAQ, RICTOR, CHCHD3, MED13L, NUP155, ARHGAP21, RIPK1,
BLTP3A, MAN1A1, UBR1, GCN1, KDM5A, SMARCC2, NLRP1, ITGA5, PKIB, SLMAP, IGF2BP2, ASF1B, UBR3, CRTC3, TRIM66, TNFRSF1B, KCTD20, HSP90AB1, ASH2L, SLC25A21, HSPB1, TLK1, CCDC12, RHOA, ACO2,
VPS13D, INTS7, NFAT5, MAP3K4, SLC2A1, MAP3K20, MARCHF3, USP14, UBE2D3, AGPS, PKP4, PTPN12, UVRAG, BCR, KDM3B, HECTD1, GPHRA, RIC8B, SQLE, SUMF2, RPL8, PIGU, RYBP, NUP54, OSBPL3,
ZC3H13, RPS8, SPPL3, H2BC8, ASCC3, NDUFS4, SEPTIN9, NEMF, ACTG1, PGRMC2, CNKSR3, SMG1, KLHDC10, CEP85, PEX14, UNC13B, ARHGAP18, ARG2, TGFBR1, RBM15, HNRNPM, PCBP2, FAM114A1, ECSIT, ATP2B1,
NSMAF, CRK, FAF1, TYW1, ARHGAP12, BTBD1, ST6GAL1, NAA25, LCOR, PRDM2, RNF214, TCF12, PSME3IP1, TEAD1, MECP2, EGLN1, HNRNPU, KARS1, TAF1, SMYD3, DYNC1H1, OSBPL8, PRKCB, DNAJC9, CMTM4,
PRDX1, DAND5, PLCB1, ATP6V0E1, PDZD8, NUP210, GPHN, YWHAQ, ZNF609, WWOX, LIN28B, PABPC4, USP15, QRICH1, KHDC4, GAB3, UBR4, DEK, SPIRE1, NUP98, NALF1, CMSS1, SAP130, CNOT10, COG4,
BMP2K, CDC42SE2, LYN, VAPA, RNF138, PKN2, E2F3, STT3B, SESN2, TNFAIP8, RHBDD2, GSPT1, NEK7, CAPRIN1, ITPR3, WDR4, GINM1, STXBP5, STAM, NECTIN2, SS18, PLCL1, CCDC57, ARHGAP11A, RBM10,
DHX30, TMEM168, SNRPB, ROCK1, SLC33A1, PUM1, HMGB1, ZNRF3, TBC1D15, KIF15, CWC27, RUBCN, TTC17, DMD, YWHAG, CLINT1, MRTFB, CERT1, EEF2, CAMKMT, GTF2H1, HP1BP3, TCEA1, SYNJ2, CLASP2,
DNM2, TFDP2, MTA3, ZC3HAV1, RAD9A, TRAP1, SUSD1, FKBP5, LAPTM5, CTDSPL, RHOT1, FBH1, RMND1, BCLAF1, ASCC1, NUCKS1, TTC28, YTHDF2, KCNH8, ATG7, STIP1, NAP1L1, BSG, RPL35, AKAP8L,
GFOD1, ALG13, LRCH3, MYO1D, NUP205, RPSA, NUP153, KATNBL1, ABL2, PFKFB4, TRAM2, FANCA, TENM1, MSMO1, PAICS, MRPS25, JAK1, EGFL7, OGA, RELN, ZNF106, ATAD2, LASP1, UIMC1, RBM33,
CHKA, DHX15, SCFD2, MORF4L2, HCFC1, USP36, STAG2, ENO1, EIF4B, SLC25A1, RPLP2, GCC2, MICAL2, LPIN1, KIF14, ZNF562, EPS15, GOLGA8B, ADGRV1, U2SURP, AGPAT3, RPL29, STRIP2, TOMM20, ESD,
SRRM2, DNA2, SCAI, TUBB, SNAP29, DCUN1D1, SEPTIN11, MYO19, PPFIA1, YES1, FAM168A, WTAP, GGNBP2, WDR59, TGFBR3, BRD4, AARS1, UBA2, SSH2, ARHGAP24, AGPAT5, RPL7, SLC6A6, UBAC2, MTCL2,
CREB1, ATF7IP2, BLM, MARK3, SREK1, DNASE1, PTPRR, SMARCC1, ATG10, LRRC8B, RBM41, EPB41, PTTG1IP, ARL6IP6, CD151, GIGYF2, VPS35, ST8SIA6, ASPH, STRN3, BLTP1, ZNF37A, YY1AP1, RC3H2, FASTKD1,
NUP160, SETD5, ABCC5, RCC2, LIMS1, MEIOB, CCNT1, ENPP3, GNA13, LRRFIP1, MCM4, AUNIP, MMS22L, PDE4A, CTBP2, SGMS1, NCOA4, GOLGA4, VDAC1, ASXL2, OSBP, PCSK6, ARHGAP6, TSPAN14, MVD,
HELZ, UBE3D, SMCHD1, KIF2A, ACBD6, NPM1, PIK3CB, FADS2, MEIS2, ABL1, NCK2, RPRD1A, RC3H1, ELOVL6, BAZ2A, AP3B1, BBX, GATAD2A, ANTXR2, UBE2D2, ANP32B, RHEB, NDC1, ABHD5, TAC4,
CEP85L, GK5, TMEM230, PHF3, RAB7A, BACH2, HBE1, LARP4B, KNTC1, SZRD1, BCL2L1, UBE2L3, PRKCA, CNTRL, TLK2, TRIM24, ATP2A2, ATG4C, LDAH, BRAF, ARMC1, RNF115, SNX9, DNAJC7, PDE8A,
ZEB2, TMEM209, EXOC4, ATP6V0A2, CANX, SCLT1, NSRP1, RAB27A, JARID2, GAB2, TMEM161A, RPS5, TTL, PDE4D, NR3C1, RNPS1, CDYL, FAM13B, ESF1, MTMR3, KLHL22, HBS1L, FNDC3B, PUM3

Gene list: K562 A-366 1ΜM 24H
